LJP005 MCF7 3H-YM-201636-10
Homo sapiens, Enrichr library LINCS L1000 Chem Pert

Set type: genes differentially expressed after treatment with a drug or compound
Resource: https://clue.io/

Up-regulated or higher (83):
- ABCA1 (ATP binding cassette subfamily A member 1)
- ADD3 (adducin 3)
- ANK3 (ankyrin 3)
- APOD (apolipoprotein D)
- ARHGAP29 (Rho GTPase activating protein 29)
- BEX4 (brain expressed X-linked 4)
- BLNK (B cell linker)
- CASP1 (caspase 1)
- CCDC28A (coiled-coil domain containing 28A)
- CCL20 (C-C motif chemokine ligand 20)
- CD1D (CD1d molecule)
- CD37 (CD37 molecule)
- CDKN1B (cyclin dependent kinase inhibitor 1B)
- CHST15 (carbohydrate sulfotransferase 15)
- CHST2 (carbohydrate sulfotransferase 2)
- CLDN3 (claudin 3)
- CORO1A (coronin 1A)
- CXCL1 (C-X-C motif chemokine ligand 1)
- CXCL12 (C-X-C motif chemokine ligand 12)
- CXCL2 (C-X-C motif chemokine ligand 2)
- CXCL3 (C-X-C motif chemokine ligand 3)
- CXCL5 (C-X-C motif chemokine ligand 5)
- DEPP1 (DEPP autophagy regulator 1)
- EIF5A (eukaryotic translation initiation factor 5A)
- FBN2 (fibrillin 2)
- FHL1 (four and a half LIM domains 1)
- FOSL2 (FOS like 2, AP-1 transcription factor subunit)
- FYN (FYN proto-oncogene, Src family tyrosine kinase)
- FZD7 (frizzled class receptor 7)
- GJA1 (gap junction protein alpha 1)
- H1-10 (H1.10 linker histone)
- H1-2 (H1.2 linker histone, cluster member)
- H2AC6 (H2A clustered histone 6)
- ICAM2 (intercellular adhesion molecule 2)
- ID2 (inhibitor of DNA binding 2)
- ID4 (inhibitor of DNA binding 4)
- IFITM1 (interferon induced transmembrane protein 1)
- IGHM (immunoglobulin heavy constant mu)
- IGL (immunoglobulin lambda locus)
- INPP4B (inositol polyphosphate-4-phosphatase type II B)
- IRS2 (insulin receptor substrate 2)
- LEF1 (lymphoid enhancer binding factor 1)
- LRP4 (LDL receptor related protein 4)
- LY86 (lymphocyte antigen 86)
- MEF2C (myocyte enhancer factor 2C)
- MGP (matrix Gla protein)
- MS4A6A (membrane spanning 4-domains A6A)
- MT1E (metallothionein 1E)
- MT1F (metallothionein 1F)
- MTMR11 (myotubularin related protein 11)
- MXI1 (MAX interactor 1, dimerization protein)
- NEBL (nebulette)
- NR1H2 (nuclear receptor subfamily 1 group H member 2)
- NR2F2 (nuclear receptor subfamily 2 group F member 2)
- NREP (neuronal regeneration related protein)
- PAN2 (poly(A) specific ribonuclease subunit PAN2)
- PCMTD2 (protein-L-isoaspartate (D-aspartate) O-methyltransferase domain containing 2)
- PLAC8 (placenta associated 8)
- PLCB1 (phospholipase C beta 1)
- PNMA2 (PNMA family member 2)
- PSMB8 (proteasome 20S subunit beta 8)
- RAC2 (Rac family small GTPase 2)
- RARRES1 (retinoic acid receptor responder 1)
- RCBTB2 (RCC1 and BTB domain containing protein 2)
- RNASE6 (ribonuclease A family member 6)
- RPS4Y1 (ribosomal protein S4 Y-linked 1)
- RUBCNL (rubicon like autophagy enhancer)
- SATB1 (SATB homeobox 1)
- SERPINA3 (serpin family A member 3)
- SNHG32 (small nucleolar RNA host gene 32)
- SOCS2 (suppressor of cytokine signaling 2)
- SOX4 (SRY-box transcription factor 4)
- SPARC (secreted protein acidic and cysteine rich)
- SPOCK1 (SPARC (osteonectin), cwcv and kazal like domains proteoglycan 1)
- SSBP2 (single stranded DNA binding protein 2)
- TARBP1 (tRNA guanosine 2 -O-methyltransferase TARBP1)
- TF (transferrin)
- TFPI2 (tissue factor pathway inhibitor 2)
- TLR4 (toll like receptor 4)
- TNFSF10 (TNF superfamily member 10)
- TNNT1 (troponin T1, slow skeletal type)
- TRIL (TLR4 interactor with leucine rich repeats)
- ZHX2 (zinc fingers and homeoboxes 2)

Down-regulated or lower (39):
ACTA2, ADGRG2, CAV1, CAVIN1, CCND1, CCNE2, CDH1, CEBPA, COL11A1, COMP, DDX17, DUSP2, ENPP1, FAS, FOS, GLS, GRWD1, HOXC6, HPGD, KLHL21, KRT13, LAPTM4B, LUM, MAT2A, MSX1,
MYLK, NPEPL1, PSPH, RASGRP3, RGS3, RRS1, S100A10, SFRP4, SNX11, STAT3, TENT5A, TNFRSF21, TP53I3, TUBB4B
